# CPC015 NPC 24H-proscillaridin a-10.0

Organism: Homo sapiens
Source: Enrichr library LINCS L1000 Chem Pert
Set type: genes differentially expressed after treatment with a drug or compound
Resource: https://clue.io/

Up-regulated or higher (140):
TBC1D1 NTRK2 CD44 CDKN2A ATP2A3 AGK SPPL2B POLR3F GTF2H3 MPIG6B ANKRD17 RBMS1 SLC14A2 ADAM17 BAHCC1 ARHGAP33 GNG13 DPEP1 TGM1 NRG1 CD84 ITGBL1 CTBP1 APBA1 CDX1
NR4A2 ADCYAP1 BTN3A3 SERPINA6 PDS5A C1orf35 OTOF MBNL1 BNIP3 TFCP2 HCG4B CYP51A1 SPN SGF29 SRPK3 DCAF4 EVL CLN5 NR0B2 KCNK1 DKK3 MAPKBP1 RPL31 CLDN15 DMWD
RFX1 ARIH1 L1CAM COL1A2 COQ8A PANX1 BBIP1 BRAP CCND2 SRGN GIT2 QTGAL ANGPTL2 PSME2 LMO4 OXSR1 PODXL SLC38A6 CTRB2 EHD3 RNASEH2A MATR3 PLXDC1 IGHA1 GCFC2
ABI2 PLSCR2 SLC22A1 SLC29A1 GJD2 CTTN CCR1 KLK8 RFPL2 HFE CA5BP1 ADK CACNA1B CYP46A1 EGFR BMP10 ADM C1orf54 RIMS2 NR0B1 ITGA6 ADRA2C ABHD2 NFX1 RER1
ARHGEF2 SRC BGN AK2 PLXNA1 PSORS1C2 BLK OR2W1 ATOSB ATG13 SQLE DCTD MLNR GAPDH SHTN1 SLC38A7 CMC2 CCDC6 PTMA DPM2 CCL25 CFH KCNF1 OSGIN1 SLC30A10
PLXNB1 SLC3A2 CDT1 EPOR ADRA2A NQO2 SSTR3 FOXF1 TDRD3 MTCL1 MAB21L1 ANKRD10 POP5 SMC1A BAP1

Down-regulated or lower (167):
RAB4A, ATP6V1D, ARHGAP26, CDC14A, CBFA2T2, CYFIP2, AKT1, EIF5A, CACNA1S, FLJ42627, TGFBR2, CALR, ADI1, FANCA, CASP3, RPS6KA1, CCL8, HDAC6, CDC25A, CD63, COBLL1, LINC03124, ARL1, NET1, EVX1,
ARHGAP25, CASP7, RPL39L, PRDX6, AMD1, CENPC, MEAK7, CCT5, BLCAP, RAB31, DLGAP1, SCAND1, CDC14B, GABPB1-IT1, BMP1, RARB, CACNA1I, ADGRB3, CALU, ABCC3, VPS72, HAUS6, DENND3, DLK2, ADAMTS7,
ACTR5, DDR1, H2BC8, CPLANE1, ADGRE3, NTRK2, CASQ2, AJAP1, PMP22, CDKL3, BATF, COL11A2, KHDC4, BBLN, PUF60, CYP3A4, FOXO1, NGRN, GNAS, TOP2A, ADAR, HFE, ANXA3, AMBRA1, CD27,
SHB, UBE3B, FAM222B, EPS8, NAXD, SKP1, CA4, FAN1, BCL6, CCR9, GFPT1, ARMCX5, CDKN2D, DHRS3, CIAPIN1, FRMPD4, MACF1, APRT, PLSCR1, CDK2, FGFR1, ITGB3, CLTB, PTK2, MTFR1,
EPAS1, KHDRBS3, CD24, NOP14-AS1, CSPG5, COPS2, BLVRA, BCAT2, NR2F6, EPX, CCN2, CENPN, CD7, C2CD2, TRAPPC13, ITSN2, GALR1, RADX, PYGL, AXIN1, FPGT, CA12, DOCK9, KIFBP, GNB5,
CRK, PPIA, SCP2, PMPCA, CDS1, FIS1, DDOST, TRIB1, CYP1A1, BNIP3L, CLEC7A, LINC00652, PNLIPRP2, AASDHPPT, CALCRL, DHRS2, NOTCH1, ARHGAP33, DCTN3, CRYBB1, IPO7, ANKRD13C-DT, ST3GAL6, WDR83OS, NRIP1,
HMGCS1, TSEN2, RAI14, HBB, EML3, CALM1, BDH1, CNPY2, CADM4, PIP4K2B, MAPKAPK5-AS1, CTNNA1, DNAJC9, CNOT4, CALM3, NPBWR2, CCHCR1
